Organism: Homo sapiens
Source: Harmonizome dataset LINCS L1000 CMAP CRISPR Knockout Consensus Signatures
Set type: gene perturbation
Association: gene-gene associations by differential expression of gene A following perturbation of gene B
Measurement: gene expression by L1000 assay

Increased expression (249):
RPS4Y1, S100A8, S100A9, NIBAN1, TMEM158, SSBP2, MMP9, CHI3L1, CA12, KRT15, LTF, CD40, AKR1B10, FCGBP, CALML3, CSTA, HS2ST1, F3, TIMM22, CYP1B1, MAOA, GABRP, SERPINB3, PRR7, TNC,
PRG2, MAGEA3, HTRA1, LCP1, ACTG2, S100A7, CA2, KYNU, GALC, KRT14, MEIS2, P3H2, DMD, ZIC1, FADS1, KRT5, DCT, XYLT1, POSTN, FABP7, RTN1, CHST2, PCOLCE2, SERPINB4, PPP1R3C,
KDM5D, EIF1AY, PMP22, CRISP3, RTN2, TFRC, ADAMDEC1, IPO13, SUB1, PITX1, ORC1, CPQ, EMP3, TBC1D31, SNAI2, LGALS13, IGFBP1, ROBO1, SOCS2, TGFBI, KRT10, SOX11, NES, SIX2, DPYD,
SHOX2, KCNMB1, PRKAR2B, COL1A2, HBD, ADM, DEPTOR, FBL, NDRG2, EHBP1, ATP6V0A1, COL3A1, KRT1, KRT16, SH3BGRL, H1-2, KRT2, TGFA, LYPD3, BEX1, SERPINB5, CDHR1, ANGPT1, DDX3Y, DIPK1A,
NRCAM, YKT6, LGALS1, MMP12, TYRP1, BUB1B, ANKRD27, COL15A1, FTH1, PTK2B, SPINK5, HK2, APOBEC3B, CDKN2C, SDC2, RUBCNL, CHI3L2, DHDDS, PLA2G7, LAMC1, CDK14, CALML5, SERPINF1, KRT6A, GAS1,
IRAK3, EHD2, PLOD2, HCRT, ANP32E, TMEM164, GPNMB, CD36, TRIM29, CD82, RXYLT1, CNR1, SHISAL1, RXRA, ERCC1, CPSF4, KIF20A, INSM1, CKAP4, RUNX3, APOD, CTNND1, DKC1, KCNJ2, LYN,
LITAF, PTPRZ1, SYNM, PLBD1, PIGR, SNCA, CLTB, CAMK2N1, F12, IL7, FGR, NPEPL1, LORICRIN, TFPI, CXCL5, BLVRB, MAPK6, CXCL12, TMEM45A, GABRE, CHP2, G6PD, GSDMB, ANPEP, CAV1,
HLA-DQB2, SLC7A1, PDZD8, SAE1, PLK1, SFRP1, EFNA5, CD177, ARNT2, CALB2, IFNAR1, SSBP3, SLC24A3, CXCL9, NETO2, SEC14L1, PRKD3, PXN, SLC6A8, IGFBP5, AGPAT5, KRT23, CA4, PGAP3, GAL,
MGLL, FAM234B, PI3, PECR, DEFA4, GGA1, ZNF580, PLCL2, ITGA7, IRF2BP1, POU2AF1, CENPB, ADAMTS5, ELOVL2, SPAG6, NNAT, NTS, P4HB, CLUH, NCAM1, DNAJA3, ABHD6, MS4A1, PFN2, CSRP3,
CLCA4, PRC1, BIN2, PARVB, KRT6B, RMDN3, COL4A6, KCMF1, TCEA1, PGRMC2, WWOX, MAGEA12, EFHC2, TNFRSF17, NUP205, EML3, ZNF750, CAMP, TGFB1, CSF2RB, NEUROD1, HLA-DOB, APOB, DLEU1

Decreased expression (250):
IFI27, IFIT1, ISG15, IFI6, IFI44L, XIC, ADIRF, MX1, OAS1, OAS2, KRT18, TRIM22, SFRP4, BST2, SULF1, IRF7, CFI, EPCAM, IFITM1, RIGI, GCH1, COMP, OAS3, SCNN1A, RHOB,
MSLN, TCIM, F2RL1, SCG5, HERC6, IFIT3, RSAD2, COL10A1, RGS4, SAMD9, IFI44, XAF1, SP110, LGALS3BP, IFI35, CCN2, SPON1, TXNDC9, IRF9, SYT1, RBM34, INHBA, MCL1, DNAJA1, IFIH1,
COL11A1, FILIP1L, HTR2B, UBE2L6, SIRT3, DKK3, HSPA1A, CTTN, BGN, CCNA2, TTC39A, AMACR, TSPAN13, EHD3, CD9, MEG3, TMEM47, FBLN5, MX2, LY6E, OASL, TNFRSF10B, ATF3, FIS1, GPX1,
GUCY1A1, SERPINA1, CH25H, ISG20, HSBP1, DNAJC12, BIK, CPT1A, PSMB8, DHRS2, SORL1, CRIP1, IFIT2, MICAL2, DDX60, TRIM5, MYO5C, CCL2, CFB, IFIT5, MYO1C, ICA1, MTF2, TNNC1, SLC1A1,
HERC5, BDH2, MAGED2, TLR4, PLAAT4, NAT1, CIAPIN1, LAMC2, IL6ST, PRKCZ, CYFIP2, AMIGO2, IFITM2, ARHGAP29, PTGIS, CHMP5, AQP1, UCHL1, RTP4, PLSCR1, NR4A2, MYRF, TGIF1, SLC30A1, ETNPPL,
TRIM38, SOX17, GADD45B, RCAN1, USP18, SP100, THBS1, NR4A1, ERG, TM4SF1, SLC16A4, LIPT1, ZNF165, SERPINB6, MN1, IGF1R, AKAP12, CKS2, HSPB8, VAMP8, WT1, SPINT2, TSPAN1, CDK2AP2, IGF1,
KIF2C, PARP12, LMCD1, MECOM, FAS, STAT1, PHF11, FBP1, GPRC5A, CASP7, EZR, FKBP14, TBX3, GPX7, TGFBR2, SRPX2, TNFSF10, EGR3, DCPH1, IL32, GATA6, VCAN, THBS4, ATP10A, PMEPA1,
CASP4, COQ8A, CNIH4, ABAT, PRKCH, CLU, ID2, ACTA2, SYBU, PLAU, ESRP1, ECM1, CLIC5, HOXC6, PRAF2, KRT8, PMAIP1, CARHSP1, AREG, PTPRB, COL14A1, BHLHE41, BRD2, ANO1, GULP1,
DACH1, PRDX2, ENC1, GRHPR, TIGAR, DNTT, FBN2, GTF2H2B, EGR1, CFLAR, ADAMTS1, PGGHG, LRRC17, ABLIM1, HSPH1, ZNF721, LEPROT, IL1A, LAMP5, TJP2, CASP2, KLF6, GASK1B, NNMT, RAB11FIP1,
ERAP2, FGD6, SFTPB, ANXA3, EFNA1, OGDHL, STON1, GAB2, CTSZ, CD81, SPP1, CALB1, TRIM21, GBP2, NKX2-1, CXCL11, TMEM106B, SERPINE1, ARPC1B, SC5D, JPT1, FOLR1, HSPA8, MERTK, EGR2

Gene set: BACE2
beta-site APP-cleaving enzyme 2. This gene encodes an integral membrane glycoprotein that functions as an aspartic protease. The encoded protein cleaves amyloid precursor protein into amyloid beta peptide, which is a critical step in the etiology of Alzheimer's disease and Down syndrome. The protein precursor is further processed into an active mature peptide. Alternative splicing results in multiple transcript variants. [provided by RefSeq, Jul 2013] (NCBI Entrez Gene Database, 25825)
Link: https://ncbi.nlm.nih.gov/gene/25825
